NORAD experiment 212
Homo sapiens, LncRNA2Target, expression changes after lncRNA knockdown or overexpression

Genes that go up (15):
AMMECR1-IT1 ALPG OR51K1P HLCS-IT1 RNU6-1321P LINC02128 SLC6A1-AS1 CD79B FREM2-AS1 MIR6809 FCF1P5 LRRC61 LINC02556 WFDC11 PGC

Genes that go down (1):
MARK3P3
